Organism: Homo sapiens
Source: Harmonizome dataset LINCS L1000 CMAP CRISPR Knockout Consensus Signatures
Set type: gene perturbation
Association: gene-gene associations by differential expression of gene A following perturbation of gene B
Measurement: gene expression by L1000 assay

Increased expression (250):
DAPK1, IFI27, COQ8A, STEAP1, BHLHE41, BIRC3, RNASE6, ATF3, ITGAM, PRUNE2, GPRC5B, MEIS1, LGALS2, CSTA, KCTD12, SMC1A, HERC5, ALDH2, RBM47, SLC7A7, TLR4, NPEPL1, PALMD, FGL2, TCEAL9,
AFF1, SERINC5, CALML5, TSPAN8, SFRP4, RCBTB2, MUC16, GNAQ, SHTN1, RIN2, KLK5, ACP5, S100A7, TNFSF10, NLRP2, RGS1, THBS1, MMD, FOXN3, XIC, IFI6, SMCO4, NVL, GUCY1A1, PPP1R15A,
KLK10, PLGRKT, FILIP1L, TFRC, ADAMTS1, H1-10, FNBP1, SPARCL1, GRB7, AEBP1, GPR183, LAMP3, NFKBIE, MX1, TADA2A, THAP11, ENPP2, ICAM2, KLK6, SNAP25, CYBB, RNASE1, RELB, COL15A1, SLC31A2,
LGALS9, TPM4, NCF2, KLK8, FXYD2, CD93, DEPP1, MTUS1, NID2, LCP2, BEX4, PDLIM3, MDK, SELL, DRC9, AMDHD2, HMGCS1, PALLD, CSF2RB, CALD1, PODXL, RB1, CNTN1, CD86, HSPA1A,
CD1E, TYMP, IRS2, CD14, DEGS1, F2RL1, JAK2, HIPK1, DPYSL2, GATA6, PBX3, CXCL10, FIS1, TPM2, GAS6, APOLD1, KLK7, ARHGAP29, HSD17B8, ABCG1, COL5A1, SVIL, ABCC4, CASP1, PLAAT3,
IL2RG, EREG, SET, AQP9, HSPB1, C5AR1, MLF1, MAP2K5, CES3, CMAHP, ANGPTL2, UCHL1, CYCS, YTHDF1, COL6A2, JUNB, LAMA4, TBXAS1, KLK11, CAV1, KLF4, CLEC4A, REG1A, ZNF331, RNF144A,
DMXL2, CYTH4, OLFML2B, KDM6A, FLNA, RDX, VWF, GIMAP4, IFIH1, FCGR2A, PCK1, RRAD, CDH5, IGF2BP3, VPS13C, GSDME, EIF3M, PLN, CLU, SELPLG, ALDH1A1, RGS4, OXA1L, IFI44, COL18A1,
CILP, ZFPM2, PACSIN3, JARID2, TNFAIP3, SLAMF7, PDGFRL, PKP2, UPP1, ADRA2A, ATP2B2, ATXN1, AKAP9, LY96, PMEPA1, TFEC, GAS1, GNPTAB, CSF1R, FOSL1, LYPD1, F13A1, COMP, TNFSF13, KLF11,
SNX10, SPON2, MARCKS, SMARCA2, BEX3, RNF38, BRD3, PRSS3, OPHN1, LACTB2, RARRES2, FCGR2B, PSAP, INAVA, TBC1D15, HSPH1, CCNB1IP1, DES, GLO1, CREBL2, MNDA, PLXNC1, MAFB, NOTCH3, FPR3,
BAHCC1, TACC1, DSG1, LAMP5, TUBA1A, HSPA6, RAB21, AOAH, SPON1, KDM4C, CD36, ERAP1, EPPK1, TPPP3, FCGRT, MARCHF1, STAB1, ITGA7, CD1B, ZFAND5, PRKCQ, PDZK1IP1, G3BP2, ACTA2, TMOD1

Decreased expression (249):
GNAS TXNDC9 KRT15 SERPINA3 TFF3 MT1E KRT19 AKR1C2 ID1 CXCL14 TENT5A AKR1C1 ESR1 TPBG SCGB2A2 TNC TCIM MT1F RHOBTB3 CRABP2 S100P MT1HL1 MUC1 TACSTD2 TGFBR3
RGS13 TFF1 HPGD CA12 EIF1AY GSTT1 WIF1 KRT7 PCP4 MT1G GABRP SLC19A2 PLAT MT1H GSTM3 SLC2A10 RND3 TRPS1 PITX3 SCUBE2 IRX5 CD9 OXTR RFC5 SERPINA1
TSPO KDM5D NEBL MT1X MS4A3 SFRP1 PRDX2 KCNJ15 MS4A1 GRIA2 SYT17 LMO3 NAT1 STC2 AZGP1 SDC3 PRAME CXCL12 TSPAN5 SLC25A15 IKBKE PRKD3 FOXA1 S100A4 TSPAN13
NCAM1 SDC2 TLCD3A ADIPOR2 VPREB3 CXCL6 SCAF4 CHI3L1 SERPINB5 QPCT SLC39A6 BMP2 SELENOP SCRG1 TCL1A PLIN2 CYP2A6 PDE8B CRLF1 RETREG1 TFPI SLCO1B3 ADI1 SELENBP1 DHRS2
MARCKSL1 TOB1 TBL1X C4BPA LIPG PAX5 AGT WNT5A BTF3P11 NDNF EMP2 XYLT1 ASCL1 HS2ST1 DNAJC12 TCN1 EHD3 VTCN1 EIF5B GAD1 FXYD3 PID1 SEC62 VAMP1 ELANE
RAB25 CD72 CXCL8 IGFBP2 MBD2 SORBS2 CYP2B6 GRAMD2B SERPINE2 AGR2 PCSK1 S100A8 HSD17B6 APMAP PSD3 MRC2 HGF PDIA4 CDCA4 CYTL1 HMGCS2 EFHD1 UXT ERLIN2 SFTPB
MSX1 MT1M WSB1 DYNLT1 SLC35D1 LRP4 BAALC FADS3 CHI3L2 DEFA5 NQO1 PSMB3 PHACTR2 DCHS1 KRT23 PIK3R1 DIO1 NKX2-1 CCDC86 COTL1 HLA-C LIPT1 IRAK3 TGDS CACNA1D
DPY19L1 CCL20 APLP2 SEMA5A OLFM4 REV1 SPOCK1 CTNND2 DDX3Y NPY1R PCDH8 ANXA6 COL4A6 NOVA1 OLFM1 CPS1 BCL6 CYP4F3 WEE1 CSNK2A2 CD79B MLPH IRAG2 FARP1 LRP8
SMARCA1 ICMT TMEM158 MGLL RPS4Y1 MPC2 TUBG1 DBN1 GPR37 NIT1 RPRD1A DSG3 EFNB3 HACD3 COL4A5 SLC14A1 UNC50 CAMKK2 SCNN1A LMAN1 HSD17B2 SLC27A2 SIAH2 HOXB6 TFPI2
PTTG1 ELOB MANF ALOX5 LRP5 DENND2D GFRA1 ABAT LMAN2L HHEX SLC2A5 IL17RB BPIFA1 TSPAN12 PDIA6 BCAS4 DEFA4 HYOU1 GBE1 ACAT2 FBXO11 SATB2 DPF2 TRIM22

Gene set: CYP20A1
cytochrome P450, family 20, subfamily A, polypeptide 1. This gene encodes a member of the cytochrome P450 superfamily of enzymes. The cytochrome P450 proteins are monooxygenases that catalyze many reactions involved in drug metabolism and synthesis of cholesterol, steroids and other lipids. This protein lacks one amino acid of the conserved heme binding site. It also lacks the conserved I-helix motif AGX(D,E)T, suggesting that its substrate may carry its own oxygen. [provided by RefSeq, Jul 2008] (NCBI Entrez Gene Database, 57404)
Link: https://ncbi.nlm.nih.gov/gene/57404
